# Flunisolide

Organism: Homo sapiens
Source: Enrichr library LINCS L1000 Chem Pert Consensus Sigs
Set type: genes differentially expressed after treatment with a drug or compound
Resource: https://maayanlab.cloud/sigcom-lincs/#/Download

Up-regulated or higher (247):
A2M ABLIM1 ACSL1 ADA ADAM9 ADCY9 ADIPOQ ADM AIMP2 AK4 ANKRD46 ANXA3 AOC3 APOLD1 AREG ASPN ASS1 AZU1 BID BLCAP C3 C5AR1 CAMKK2 CAV2 CCDC51
CCDC86 CCN3 CCND2 CD74 CD93 CDC45 CDV3 CEACAM1 CEBPD CFD CHST15 CHSY1 CIDEC CILP CLDN5 COL4A5 COX7A1 CRABP1 CRIP1 CRYBG1 CRYZ CST7 CSTA CSTF2 CTSG
CX3CL1 CYP17A1 CYP1B1 DDIT4 DEPP1 DLD DLG5 DNAJB6 DPT DSP DUSP1 EAF2 EBP EFNA1 EIF1AY ELANE EPN2 EXOSC4 FABP4 FAIM FASTKD3 FBLN2 FBXL12 FBXL5 FGFR1
FHL1 FKBP5 FOXK2 FPR1 FTSJ1 G0S2 GADD45B GLA GLUL GMFG GOLT1B GPRC5A GPX3 GPX7 GREM1 GSPT2 HBB HCLS1 HILPDA HPRT1 HSPB7 ICAM2 IFNGR1 INTS13 ISG20
JADE2 JPT1 KANK1 KBTBD11 KCNQ2 KIAA0040 KRT14 KRT15 KRT17 KRT5 KRT6A KRT6B LAMP2 LAP3 LAPTM5 LCP1 LDB3 LEP LPCAT1 LPL LRRC1 LTF MAOA MAOB MCM2
MFAP5 MN1 MPO MPZL2 MT1E MT1M MT1X MT3 MXRA5 MYBPC1 MYCN MYO6 NAMPT NAT10 NDUFA8 NEBL NEDD9 NFKBIA NKG7 NOL3 NVL ORM1 PAXIP1 PCOLCE2 PCSK1N
PDE2A PDLIM1 PDZD2 PEG10 PEG3 PER1 PFKFB3 PKP2 PKP4 PLIN1 PLIN2 PRG2 PROM1 PRTN3 PSMD10 PTPN12 PTPRU PUDP PUS7 PXDC1 RAC2 RAD51AP1 RASSF2 RBM3 RGCC
RGS2 RHBDF2 RLN2 RNASE2 RNASE3 RNF4 RRAS2 RREB1 RRP8 S100A8 S100A9 S100P SAP30 SAT1 SDHD SEC14L1 SERPINA3 SERPINB1 SERPINB5 SHB SIK1 SLA SLC39A14 SLC5A6 SLC75A1
SLCO4A1 SLN SNRPB SPRY1 SRGN SRPRB STK26 STK39 SUV39H1 SYBU SYNM TACC2 TASOR2 TBC1D9B TF TGFA THBS4 THEMIS2 TIMM17B TIMP4 TIPARP TMC5 TMPRSS3 TNIP1 TNS3
TRAPPC4 TRAPPC6A TRIB3 TRIM14 TRIM29 TSC22D3 TSKU TSPAN13 TTN TXNIP UXT VPREB1 VPS28 VTCN1 WDR3 WDTC1 XBP1 ZBTB16 ZFP36 ZFP36L2 ZNF189 ZNF217

Down-regulated or lower (247):
ALDH1A1, SPP1, DOCK10, SLC27A3, SLC20A1, SPON1, HSPA2, SLC11A2, PLAU, WT1, MLLT11, SRC, TSPAN5, NDRG4, MICAL2, JUN, GNG11, NTS, OLFML3, SELENBP1, UBE2S, UCHL1, AXL, LCN2, COXFA4L2,
MTCH1, CHST1, SEMA3C, XAF1, ADD3, PREPL, TDO2, NUPR1, CCL2, S100A2, TENT5A, PEA15, HMGCS1, CSRP1, NDRG2, PPP1R15A, PAN2, STUB1, TNFRSF21, RDH11, HPGD, EMX2, SQSTM1, PTX3, TRAF5,
PRKACB, LIF, COL6A1, TNNT1, ID4, RAD23B, CLCA1, TGFBI, SCD, AMIGO2, NCALD, PELI2, SORL1, PDIA3, ATP2B1, CDK17, HAS2, DCBLD2, RAP1GAP, HMOX1, PHLDA2, RASGRP1, HOXB7, UGT2B28, LAPTM4B,
SLC38A6, GAREM1, LGALS4, KCNMA1, THBS2, COL9A3, NPL, TRHDE, IL13RA2, ERBB3, LPP, XYLT1, QPRT, TSPAN8, PSMD2, SERPINI1, ENPEP, FRY, F2RL1, GPX2, CLTC, CDH2, CRH, AOC1, STXBP1,
ACAT2, NR2F1, EIF5, COTL1, CNN3, AP2M1, PLAT, KRT18, PTGS2, LEF1, NETO2, GPM6A, GJB1, KIF14, SLC7A11, EDNRB, CEMIP, WLS, MINDY1, EFHC1, CNIH3, PCCA, CXCL1, TFRC, RELB,
UBE2M, BBOX1, CXCL8, NAV3, UBA7, LYPD1, AKR1B10, RHOBTB3, PMP22, CST3, LDB2, TBC1D4, ACP5, ID2, DNAJB2, FBN2, LRRC17, SMPDL3A, MACF1, CAPN3, CDKN2C, ANPEP, FGFR3, MAGEA6, HPCAL1,
SERPINE2, RASA4, MAFB, MED1, SYNJ2, YWHAH, COL6A3, BTBD3, ID1, SPAG1, DUSP4, MBOAT7, PRNP, PLA2G2A, PSAT1, GDF15, TRIB2, DAB2, FZD2, GNG12, VEGFA, RNF167, AK1, MARCKS, TCTA,
CRAT, PCDH9, EPHB2, VCAM1, ADAM19, RTN4, STX1A, QPCT, LGALS2, MEIS1, PRKCA, IER3, GGH, NEFM, PIK3CA, RGS4, CREB3L1, SH3BP4, HOXB2, TMEM158, JCHAIN, AP2S1, PCSK1, RARRES1, FOSL1,
LRP12, ADGRG1, PHLDA1, GATM, COL6A2, DST, PRSS3, PPOX, STAT6, LMO4, ASPM, WFDC2, TOX3, GPNMB, APOBEC3G, MCOLN1, BAX, MATN2, S100A10, GATA6, GALNT12, TCN1, ITGA6, HMGCS2, SPATS2L,
RAB13, RUNX3, IGFBP4, FABP7, BCL3, PDZK1IP1, IPCEF1, GLIPR1, IL11, MAST4, ZMAT3, IGFBP3, SOWAHC, PLK2, GANAB, MOK, ITPRID2, ABCG2, NRIP3, PI4KA, MAGEA3, LXN
